# CPC001 HA1E 6H-talniflumate-10.0

Organism: Homo sapiens
Source: Enrichr library LINCS L1000 Chem Pert
Set type: genes differentially expressed after treatment with a drug or compound
Resource: https://clue.io/

Up-regulated or higher (60):
- ABHD2 (abhydrolase domain containing 2, acylglycerol lipase)
- ARHGEF6 (Rac/Cdc42 guanine nucleotide exchange factor 6)
- SYNGR3 (synaptogyrin 3)
- KLK10 (kallikrein related peptidase 10)
- CENPS (centromere protein S)
- MROH9 (maestro heat like repeat family member 9)
- NPM1 (nucleophosmin 1)
- KDM4C (lysine demethylase 4C)
- DHRS2 (dehydrogenase/reductase 2)
- NPY4R (neuropeptide Y receptor Y4)
- ALDOB (aldolase, fructose-bisphosphate B)
- NRTN (neurturin)
- MEIS3P1 (Meis homeobox 3 pseudogene 1)
- POLD4 (DNA polymerase delta 4, accessory subunit)
- ALDH3A2 (aldehyde dehydrogenase 3 family member A2)
- CROCCP3 (CROCC pseudogene 3)
- CCR3 (C-C motif chemokine receptor 3)
- AMT (aminomethyltransferase)
- DCAF11 (DDB1 and CUL4 associated factor 11)
- BMP3 (bone morphogenetic protein 3)
- PYCR1 (pyrroline-5-carboxylate reductase 1)
- ANK1 (ankyrin 1)
- ZNF83 (zinc finger protein 83)
- APEH (acylaminoacyl-peptide hydrolase)
- B3GALT1 (beta-1,3-galactosyltransferase 1)
- NCR3 (natural cytotoxicity triggering receptor 3)
- CSF2RA (colony stimulating factor 2 receptor subunit alpha)
- TMEM97 (transmembrane protein 97)
- CTF1 (cardiotrophin 1)
- PODNL1 (podocan like 1)
- ZNF821 (zinc finger protein 821)
- ZSCAN18 (zinc finger and SCAN domain containing 18)
- ACAA2 (acetyl-CoA acyltransferase 2)
- ZSCAN5A (zinc finger and SCAN domain containing 5A)
- ZWINT (ZW10 interacting kinetochore protein)
- ZWILCH (zwilch kinetochore protein)
- KIFC3 (kinesin family member C3)
- VIPAS39 (VPS33B interacting protein, apical-basolateral polarity regulator, spe-39 homolog)
- BTN3A3 (butyrophilin subfamily 3 member A3)
- PRL (prolactin)
- PSMD10 (proteasome 26S subunit, non-ATPase 10)
- ARHGAP12 (Rho GTPase activating protein 12)
- CTRB2 (chymotrypsinogen B2)
- ADRA1A (adrenoceptor alpha 1A)
- CDC14B (cell division cycle 14B)
- BIRC3 (baculoviral IAP repeat containing 3)
- ALDH7A1 (aldehyde dehydrogenase 7 family member A1)
- CEP97 (centrosomal protein 97)
- TNK2 (tyrosine kinase non receptor 2)
- KAZN (kazrin, periplakin interacting protein)
- DRD1 (dopamine receptor D1)
- NRF1 (nuclear respiratory factor 1)
- PTK2B (protein tyrosine kinase 2 beta)
- GNAI3 (G protein subunit alpha i3)
- ZSWIM1 (zinc finger SWIM-type containing 1)
- CASP6 (caspase 6)
- AMZ2 (archaelysin family metallopeptidase 2)
- CTSZ (cathepsin Z)
- GPC4 (glypican 4)
- KLC2 (kinesin light chain 2)

Down-regulated or lower (17):
NALF2, RFX5, CMPK1, ARID5B, DKK3, FBN1, AKAP9, PTPRK, TNFRSF21, VPS50, ARL4C, ZNF768, CORIN, CPNE3, ABCA6, FHL2, RECK
